# MGS96 Murine soleus kyBackground v WildType PMID 15036332

Organism: Mus musculus
Source: Enrichr library SysMyo Muscle Gene Sets
Set type: genes differentially expressed in disease samples or models against controls
Resource: http://sys-myo.rhcloud.com/

Down-regulated or lower (50):
Stat5a, Sirt1, Bpgm, Tfrc, Mlf1, Dnmt3l, Got2, Kcnj3, Gabrg3, Fut1, Cd55b, Slc7a11, Nek3, Pfkfb3, Gpd1, Neb, Kcnj9, Ppp1r1a, Mapkapk2, Ctps2, Xylt2, Sod2, D1Pas1, Glb1, Slc2a2,
Dmtn, VIPCENPH, Ttpa, Naa10, Ca6, Ccndbp1, Cngb3, Ebf1, Zfp105, Abcb7, Kif9, Muc4, Slc22a5, Pkm, Emc7, Sycp3, Cox7a1, Abcd2, Atp5f1c, S100a11, Bcan, Sult4a1, Prim1, Zfp868, Ky

Study: PMID:15036332
